Gene list: CPC019 HEPG2 6H-vorinostat-10.0
Species: Homo sapiens
Database: Enrichr library LINCS L1000 Chem Pert
Set type: genes differentially expressed after treatment with a drug or compound
Resource: https://clue.io/

Up-regulated or higher (139):
CA12, CCL8, ZNF862, PNLIPRP2, ITGA10, CCDC144A, JAK3, COL6A3, CDKN2A, NPEPL1, ITPK1, GNAI2, CLEC16A, LAMA3, ALDOB, GNA15, APBA1, BIRC2, HADHA, DCP1A, RARB, CCDC40, MAP7D1, ATN1, C10orf95,
PAGR1, RAD50, PLPBP, RPA1, ANKMY1, CLCN7, CREBL2, C6orf120, RREB1, BAP1, TEDC2, CALM1, COL18A1, ABHD4, IDS, CEP104, TCF20, COCH, BNIP3, TLL2, KAT6B, PATJ, CDKL3, ELP4, CA14,
DNAH3, CLN5, HTR5A, EI24, FBXO24, GRN, CCND2, ASIC2, CAPN9, CCKBR, H2BC8, MMP1, ST3GAL6, GHR, TCP10L, CA5BP1, BAIAP2, FRS2, AFF1, MELK, CALCRL, ARHGAP28, ADRA1A, MTCL1, CORO1A,
KCNA3, PMPCA, FYN, BCL7C, DLGAP1, HLTF, APIP, APOE, NR2F6, PKLR, ZNF451, CDS2, OSGIN1, HLF, REEP4, MAP3K4, CRYGC, GLIPR1, PSMD9, CLASP2, DLEC1, ALAS1, CIB2, HESX1, DGCR8,
ATXN2L, HNF4A, OLFML2B, CD3E, CYP51A1, ALDH18A1, CYP2A7, AKAP8L, CTNNA1, CACNB2, FN1, CCNA2, GADD45A, ARHGAP11A, PTMA, DICER1, LOX, ART3, EMG1, KLHL35, GJB3, CCNA1, DHRS7, EIF2D, KIF18B,
JMJD7, KCNQ1, DCPS, ARID1A, CCDC33, SOX11, BABAM2, ETV2, ATG13, HSPH1, C5, ITGB3, AHCYL2, GTF2H3

Down-regulated or lower (80):
- BMP4 (bone morphogenetic protein 4)
- ACTR2 (actin related protein 2)
- CHRNA1 (cholinergic receptor nicotinic alpha 1 subunit)
- BECN1 (beclin 1)
- AKAP9 (A-kinase anchoring protein 9)
- DMAC2L (distal membrane arm assembly component 2 like)
- ATP6V1C1 (ATPase H+ transporting V1 subunit C1)
- DSP (desmoplakin)
- DEGS1 (delta 4-desaturase, sphingolipid 1)
- EBP (EBP cholestenol delta-isomerase)
- GABRB1 (gamma-aminobutyric acid type A receptor subunit beta1)
- ARID5B (AT-rich interaction domain 5B)
- JMJD6 (jumonji domain containing 6, arginine demethylase and lysine hydroxylase)
- CDH6 (cadherin 6)
- BBS7 (Bardet-Biedl syndrome 7)
- PLA2G4A (phospholipase A2 group IVA)
- EIF4A1 (eukaryotic translation initiation factor 4A1)
- B4GALT7 (beta-1,4-galactosyltransferase 7)
- HBB (hemoglobin subunit beta)
- EIF5A (eukaryotic translation initiation factor 5A)
- JPT2 (Jupiter microtubule associated homolog 2)
- CCDC93 (CCC complex scaffolding subunit CCDC93)
- CDK5RAP3 (CDK5 regulatory subunit associated protein 3)
- P3H2 (prolyl 3-hydroxylase 2)
- TMEM161A (transmembrane protein 161A)
- PUM2 (pumilio RNA binding family member 2)
- CDHR1 (cadherin related family member 1)
- FOXD3 (forkhead box D3)
- HMG20B (high mobility group 20B)
- AKT3 (AKT serine/threonine kinase 3)
- COA1 (cytochrome c oxidase assembly factor 1)
- DNAJC4 (DnaJ heat shock protein family (Hsp40) member C4)
- ATP2A3 (ATPase sarcoplasmic/endoplasmic reticulum Ca2+ transporting 3)
- TCERG1 (transcription elongation regulator 1)
- GABRR2 (gamma-aminobutyric acid type A receptor subunit rho2)
- LINC01565 (long independently transcribed non-coding RNA 1565)
- B3GALT1 (beta-1,3-galactosyltransferase 1)
- RNH1 (ribonuclease/angiogenin inhibitor 1)
- PRKAR1B (protein kinase cAMP-dependent type I regulatory subunit beta)
- USP14 (ubiquitin specific peptidase 14)
- NALF2 (NALCN channel auxiliary factor 2)
- WNT6 (Wnt family member 6)
- CYP3A4 (cytochrome P450 family 3 subfamily A member 4)
- EXOSC4 (exosome component 4)
- ASMT (acetylserotonin O-methyltransferase)
- FAM149B1 (family with sequence similarity 149 member B1)
- PRR15L (proline rich 15 like)
- TMCO1 (transmembrane and coiled-coil domains 1)
- ARHGAP33 (Rho GTPase activating protein 33)
- DOCK9 (dedicator of cytokinesis 9)
- AASDHPPT (aminoadipate-semialdehyde dehydrogenase-phosphopantetheinyl transferase)
- STAT5B (signal transducer and activator of transcription 5B)
- ATG3 (autophagy related 3)
- RPAP1 (RNA polymerase II associated protein 1)
- ENOPH1 (enolase-phosphatase 1)
- SH3BP5 (SH3 domain binding protein 5)
- NOC2L (NOC2 like nucleolar associated transcriptional repressor)
- CHD3 (chromodomain helicase DNA binding protein 3)
- ATP6V0C (ATPase H+ transporting V0 subunit c)
- ELK4 (ETS transcription factor ELK4)
- CISD1 (CDGSH iron sulfur domain 1)
- HFE (homeostatic iron regulator)
- ATP6V1D (ATPase H+ transporting V1 subunit D)
- BARD1 (BRCA1 associated RING domain 1)
- ACTN4 (actinin alpha 4)
- HLA-DMA (major histocompatibility complex, class II, DM alpha)
- ACVR1 (activin A receptor type 1)
- RFX5 (regulatory factor X5)
- ALX3 (ALX homeobox 3)
- CASP3 (caspase 3)
- CSPG5 (chondroitin sulfate proteoglycan 5)
- DNAH17 (dynein axonemal heavy chain 17)
- FHL2 (four and a half LIM domains 2)
- NCKAP1 (NCK associated protein 1)
- FBXO11 (F-box protein 11)
- IL4R (interleukin 4 receptor)
- CLN3 (CLN3 lysosomal/endosomal transmembrane protein, battenin)
- CLEC7A (C-type lectin domain containing 7A)
- GPR50 (G protein-coupled receptor 50)
- FGFR2 (fibroblast growth factor receptor 2)
